Mapping Allelome Tissue-Specific Allelic GSE75957 15
Mus musculus, Enrichr library RNAseq Automatic GEO Signatures Mouse

Study: GSE75957
Set type: genes differentially expressed between conditions of a GEO RNA-seq study

Up-regulated or higher (250):
4930523C07Rik, Abca9, AC149090.1, AC182748.2, Acap1, Acox3, Acss1, Aff1, Aff3, Akap13, Akna, Aldh2, Ankrd44, Apbb1ip, Apoe, Arhgap25, Arhgap30, Arhgap45, Arid5a, Asb2, Atf7ip, Atm, Atp8a1, Atxn1, B2m,
B3gnt5, B4galnt1, Baz1a, Baz2b, Bcl11a, Blnk, Bmp2k, Btg1, C1qc, C3, Ccdc107, Ccdc88c, Cd180, Cd22, Cd300a, Cd37, Cd38, Cd40, Cd44, Cd55, Cd74, Cd79a, Cd79b, Celf2, Chd9,
Chst3, Clca3a1, Clu, Cmah, Cnr2, Cop1, Coro1a, Cp, Cpa6, Creb5, Ctsc, Ctso, Ctss, Cyba, Cyfip2, Cyld, Cyria, Dclk1, Ddhd1, Dennd4b, Dennd5b, Dgka, Dmxl1, Dock10, Dock11,
Dock2, Dynlt1c, Ebf1, Elmo1, Ets1, Evl, Fam111a, Fermt3, Fgd2, Flna, Foxp1, Gbp3, Gimap1, Gimap6, Gm17132, Gm21769, Gm37515, Gm42669, Gng10, Grk3, Hbb-bs, Hcls1, Helz2, Hfe, Hmcn1,
Hps3, Hvcn1, Ifi30, Igfbp7, Igha, Ighd, Ighm, Ikzf1, Il16, Il17ra, Inpp5d, Irf8, Itga4, Itgb2, Itpr1, Itpr2, Itpr3, Kansl1l, Kbtbd11, Kdm7a, Kif21b, Kmt2e, Lbh, Lcp2, Lipa,
Lrrk1, Lrrk2, Lyn, Lyz2, Macir, Malt1, Man2b1, Map3k1, Map3k14, Map4k1, Map4k2, Marco, Mast4, Mbnl1, Mef2c, Mindy2, Mmp12, Mpeg1, Mrc1, Ms4a6c, Mtrnr2l7, Myo1g, Myo9a, N4bp2l1, Ncapd2,
Ncf2, Nckap1l, Nfam1, Nfatc1, Nfkb1, Nfkb2, Cnp, Nr1h3, Nrros, Orai2, Parvg, Pax5, Pde7a, Pgap1, Phip, Pik3ap1, Pik3cg, Pikfyve, Plcl2, Plek, Pml, Pot1b, Pou2f1, Pou2f2, Prkca,
Prkdc, Prps2, Ptk2b, Ptpn6, Ptprc, Ptprj, Rabgap1l, Rac2, Ralgps2, Rasa3, Rasgrp2, Rassf2, Rbl2, Rel, Rhoh, Ripor2, Rnf213, RP24-560O24.2, Rpl10-ps3, Rpl3-ps1, Rpl37, Rpl37a, Rps3, Runx1, Samhd1,
Cd36, Senp7, Septin1, Serinc3, Spic, Serping1, Sik2, Sipa1, Sirpa, Slc12a6, Slc4a7, Smap2, Sned1, Snn, Snx29, Sorbs2, Sorl1, Sp100, Sp4, St8sia4, Stab2, Stag2, Sting1, Strbp, Swap70,
Syk, Synpo2, Taok3, Tbc1d10c, Tbc1d2b, Tcf4, Tm6sf1, Tmem131l, Tmsb4x, Tnrc6b, Tnxb, Lcp1, Traf5, Tspan13, Tspan32, Ttc7, Unc93b1, Vav1, Vcam1, Vps13d, Wdfy4, Zbtb20, Zeb2, Zfp101, Zfp800

Down-regulated or lower (250):
Sparc, Pex5, Tgm1, C2cd2, Zim1, Uaca, Adgrg1, Fbxl19, P4hb, Grb10, Anapc2, Serpine2, Stk40, Parm1, Itga5, Prdx4, Hsd17b4, Fn1, Ldhb, Fndc3b, Rnf44, Vat1, Lamb1, Cul4b, Pde10a,
Obsl1, Numb, Hsp90ab1, Col4a1, Por, Fscn1, Tjp2, Cyb5r3, Fkbp1a, Rad23b, Cds1, Afap1, Rbbp7, Cul7, Slc13a4, Actn4, Zbtb10, Tpm2, Kank1, Dock5, Ywhae, Gm13394, Pex14, Ripor1, Akt1,
App, Oaf, Apobr, Tead3, Wwc2, Ldha, Cdk16, Erlin2, Micall1, Slc38a1, Rpl10, Mvp, Cald1, Nid1, Rnf4, Rxra, Hmgn5, Plec, Creb3, Cdh3, Jade3, Slc38a4, Glmp, F11r, Tmem150a,
Ppp2r3a, Cd164, Igf2, Tgm2, Slc6a8, Vcl, Dlgap4, Gprc5c, Plekha7, Ctdspl, Afap1l2, Lasp1, Luzp1, Lgals3, Gpc1, Flnb, Ets2, Mest, Marcksl1, Cdc42bpb, Trim41, Pard3, Fkbp9, Ndrg1, Src,
Lzts2, Pea15a, Peg10, Cmtm4, Nucleolin, Podxl, Cnn3, Slc16a3, Nid2, Mgat4b, Dysf, Arf2, Ddr1, Csnk1e, Hic2, Arhgap28, Slc35f5, Kazn, Snx3, Aco1, Clip2, Amotl2, Anxa4, Slc39a14, Fbxw8,
Calr, Lgals1, Pomgnt1, Hspb1, Zfp568, Llgl2, Pparg, Etl4, Adgrl2, Lamb2, Hspd1, Efnb1, Ctr9, Arhgap10, Morc4, Abcb1b, Tbrg1, Yap1, Plagl1, Ubap2, Atp11a, Gapdh, Bcar1, Alpl, Rnd2,
Serpinh1, Exoc3l4, Maged1, Tpi1, Aplp2, Map4k4, Lgalsl, Parva, Zfand2a, Cd151, Jade1, Dhcr24, Unc119b, Gm15542, Cd9, Morf4l2, Cttn, Dsg2, Mtmr4, Slc2a1, Col4a2, Gng12, Esam, Serpinb9b, Lamc1,
Fbxo21, Niban2, Lrrc59, Basp1, Ddb1, Slc7a1, Zfp655, Bbx, Myo18a, Phldb1, Sin3b, Gm15459, Pdlim1, Las1l, Dnaja1, Daam1, Gm8355, Jup, Ctnna1, Rybp, Aamp, Slc4a2, Atxn10, Unc5b, Inf2,
Amot, Mfn1, Dlg5, Maged2, Rbms2, Tmem37, Stard8, Itpk1, Arhgef5, Olr1, Lama5, Lgals9, Slc45a4, Kif1c, Ube2z, Hsp90aa1, Tagln2, Septin9, Srp68, Brd3, Hspg2, Tnfaip1, Krt8, Zwint, Klhl13,
Mprip, Eif4g1, Nectin2, Sfmbt2, Gab1, Nckap1, Lima1, Igf2r, 2900026A02Rik, Vdac1, Plxnb1, Palm, Rflnb, Anxa11, Peg3, Dsc2, Mbnl3, Crip2, Tdrp, Gm2a, Smtn, Aprt, Gaa, Hdlbp, Hspa8
